Gene set: Goserelin (acetate)_LoVo
Species: Homo sapiens
Database: Harmonizome dataset Tahoe Therapeutics Tahoe 100M Perturbation Atlas
Description: Goserelin (acetate) perturbation in LoVo cell line (Tahoe Therapeutics)
Set type: drug perturbation
Association: gene-drug perturbation associations by differential expression of gene following drug perturbation
Measurement: gene expression by RNA-seq

Increased expression (100):
- RPS6 (ribosomal protein S6)
- EZR (ezrin)
- DSPP (dentin sialophosphoprotein)
- GPRC5A (G protein-coupled receptor class C group 5 member A)
- HSPA8 (heat shock protein family A (Hsp70) member 8)
- RPS12 (ribosomal protein S12)
- HNRNPA2B1 (heterogeneous nuclear ribonucleoprotein A2/B1)
- NPM1 (nucleophosmin 1)
- RPS3 (ribosomal protein S3)
- ZSWIM6 (zinc finger SWIM-type containing 6)
- ITPRID2 (ITPR interacting domain containing 2)
- HSP90AB1 (heat shock protein 90 alpha family class B member 1)
- FAT1 (FAT atypical cadherin 1)
- ASPH (aspartate beta-hydroxylase)
- ITGA2 (integrin subunit alpha 2)
- SLC12A2 (solute carrier family 12 member 2)
- EIF4G2 (eukaryotic translation initiation factor 4 gamma 2)
- KTN1 (kinectin 1)
- RIMKLB (ribosomal modification protein rimK like family member B)
- OXSR1 (oxidative stress responsive kinase 1)
- HSP90AA1 (heat shock protein 90 alpha family class A member 1)
- LMO7 (LIM domain 7)
- EIF4A2 (eukaryotic translation initiation factor 4A2)
- BRD2 (bromodomain containing 2)
- HIVEP2 (HIVEP zinc finger 2)
- RPS17 (ribosomal protein S17)
- CD55 (CD55 molecule (Cromer blood group))
- EEF1A1 (eukaryotic translation elongation factor 1 alpha 1)
- SPTBN1 (spectrin beta, non-erythrocytic 1)
- MYH9 (myosin heavy chain 9)
- RPS2 (ribosomal protein S2)
- GAPDH (glyceraldehyde-3-phosphate dehydrogenase)
- NR4A1 (nuclear receptor subfamily 4 group A member 1)
- RACK1 (receptor for activated C kinase 1)
- ARIH1 (ariadne RBR E3 ubiquitin protein ligase 1)
- SLC38A2 (solute carrier family 38 member 2)
- RPL14 (ribosomal protein L14)
- GOLGA4 (golgin A4)
- APLP2 (amyloid beta precursor like protein 2)
- RPS8 (ribosomal protein S8)
- LDHA (lactate dehydrogenase A)
- EEF1G (eukaryotic translation elongation factor 1 gamma)
- LOC102724023 (glutamine amidotransferase class 1 domain containing 3B)
- TJP1 (tight junction protein 1)
- VMP1 (vacuole membrane protein 1)
- EMP1 (epithelial membrane protein 1)
- PCBP2 (poly(rC) binding protein 2)
- PARD3B (par-3 family cell polarity regulator beta)
- PPP1R15A (protein phosphatase 1 regulatory subunit 15A)
- TNFRSF21 (TNF receptor superfamily member 21)
- DST (dystonin)
- RPL3 (ribosomal protein L3)
- EXT1 (exostosin glycosyltransferase 1)
- ERRFI1 (ERBB receptor feedback inhibitor 1)
- TAPBP (TAP binding protein)
- ATP2B1 (ATPase plasma membrane Ca2+ transporting 1)
- HNRNPA1 (heterogeneous nuclear ribonucleoprotein A1)
- MUC13 (mucin 13, cell surface associated)
- RPL11 (ribosomal protein L11)
- PLK2 (polo like kinase 2)
- MYL6 (myosin light chain 6)
- NAP1L1 (nucleosome assembly protein 1 like 1)
- SLC25A3 (solute carrier family 25 member 3)
- SKP1 (S-phase kinase associated protein 1)
- CCSER1 (coiled-coil serine rich protein 1)
- CXCL8 (C-X-C motif chemokine ligand 8)
- CRIM1 (cysteine rich transmembrane BMP regulator 1)
- RPL7 (ribosomal protein L7)
- AREG (amphiregulin)
- CHD1 (chromodomain helicase DNA binding protein 1)
- CD47 (CD47 molecule)
- NDRG1 (N-myc downstream regulated 1)
- ARRDC3 (arrestin domain containing 3)
- PRELID2 (PRELI domain containing 2)
- PEAK1 (pseudopodium enriched atypical kinase 1)
- RPL17-C18orf32 (RPL17-C18orf32 readthrough)
- FNDC3B (fibronectin type III domain containing 3B)
- TXNRD1 (thioredoxin reductase 1)
- RPL13A (ribosomal protein L13a)
- ARL15 (ARF like GTPase 15)
- LOC105378220
- MYO1E (myosin IE)
- KRT8 (keratin 8)
- TMTC2 (transmembrane O-mannosyltransferase targeting cadherins 2)
- INTS6 (integrator complex subunit 6)
- ANO6 (anoctamin 6)
- RPS18 (ribosomal protein S18)
- SPTAN1 (spectrin alpha, non-erythrocytic 1)
- SRRM2 (serine/arginine repetitive matrix 2)
- RPL23 (ribosomal protein L23)
- BNIP3L (BCL2 interacting protein 3 like)
- SQSTM1 (sequestosome 1)
- TMBIM6 (transmembrane BAX inhibitor motif containing 6)
- TMF1 (TATA element modulatory factor 1)
- RSRC2 (arginine and serine rich coiled-coil 2)
- CCNYL1 (cyclin Y like 1)
- SLTM (SAFB like transcription modulator)
- DYNC1H1 (dynein cytoplasmic 1 heavy chain 1)
- NRDC (nardilysin convertase)
- GOLGB1 (golgin B1)

Decreased expression (100):
- TPT1 (tumor protein, translationally-controlled 1)
- THSD4 (thrombospondin type 1 domain containing 4)
- RPLP1 (ribosomal protein lateral stalk subunit P1)
- IL1RAPL1 (interleukin 1 receptor accessory protein like 1)
- PTPRR (protein tyrosine phosphatase receptor type R)
- F3 (coagulation factor III, tissue factor)
- LGR5 (leucine rich repeat containing G protein-coupled receptor 5)
- PLAC8 (placenta associated 8)
- PDE4D (phosphodiesterase 4D)
- AOPEP (aminopeptidase O (putative))
- RPS6KA5 (ribosomal protein S6 kinase A5)
- TMSB10 (thymosin beta 10)
- CEACAM5 (CEA cell adhesion molecule 5)
- FOXO1 (forkhead box O1)
- RREB1 (ras responsive element binding protein 1)
- KLF5 (KLF transcription factor 5)
- CALB1 (calbindin 1)
- ITGB4 (integrin subunit beta 4)
- EPS8 (EGFR pathway substrate 8, signaling adaptor)
- P3H2 (prolyl 3-hydroxylase 2)
- RRBP1 (ribosome binding protein 1)
- NPSR1 (neuropeptide S receptor 1)
- TSPAN8 (tetraspanin 8)
- MSI2 (musashi RNA binding protein 2)
- CUX1 (cut like homeobox 1)
- ANXA2 (annexin A2)
- PARP14 (poly(ADP-ribose) polymerase family member 14)
- FERMT1 (FERM domain containing kindlin 1)
- HSPA5 (heat shock protein family A (Hsp70) member 5)
- FLNB (filamin B)
- BACE2 (beta-secretase 2)
- PKM (pyruvate kinase M1/2)
- NT5C2 (5'-nucleotidase, cytosolic II)
- RPL38 (ribosomal protein L38)
- CEACAM6 (CEA cell adhesion molecule 6)
- DENND1A (DENN domain containing 1A)
- PPARG (peroxisome proliferator activated receptor gamma)
- MX1 (MX dynamin like GTPase 1)
- MTHFD1L (methylenetetrahydrofolate dehydrogenase (NADP+ dependent) 1 like)
- ZC3HAV1 (zinc finger CCCH-type containing, antiviral 1)
- SERPINE2 (serpin family E member 2)
- RIGI (RNA sensor RIG-I)
- STAT1 (signal transducer and activator of transcription 1)
- RBM25 (RNA binding motif protein 25)
- PALLD (palladin, cytoskeletal associated protein)
- SEMA4B (semaphorin 4B)
- S100A6 (S100 calcium binding protein A6)
- RPL27A (ribosomal protein L27a)
- MCU (mitochondrial calcium uniporter)
- PIK3AP1 (phosphoinositide-3-kinase adaptor protein 1)
- ANO1 (anoctamin 1)
- GMDS (GDP-mannose 4,6-dehydratase)
- SMCHD1 (structural maintenance of chromosomes flexible hinge domain containing 1)
- ZFP36L2 (ZFP36 like 2 zinc finger CCCH-type)
- XAF1 (XIAP associated factor 1)
- CCND1 (cyclin D1)
- MAML2 (mastermind like transcriptional coactivator 2)
- PTPN13 (protein tyrosine phosphatase non-receptor type 13)
- POLR2A (RNA polymerase II subunit A)
- RPS25 (ribosomal protein S25)
- ACTN4 (actinin alpha 4)
- MDM2 (MDM2 proto-oncogene)
- DDX17 (DEAD-box helicase 17)
- LARP1 (La ribonucleoprotein 1, translational regulator)
- B4GALNT3 (beta-1,4-N-acetyl-galactosaminyltransferase 3)
- MX2 (MX dynamin like GTPase 2)
- RNF213 (ring finger protein 213)
- EGFR (epidermal growth factor receptor)
- AGR2 (anterior gradient 2, protein disulphide isomerase family member)
- RPLP2 (ribosomal protein lateral stalk subunit P2)
- COG5 (component of oligomeric golgi complex 5)
- SREBF2 (sterol regulatory element binding transcription factor 2)
- OSBPL3 (oxysterol binding protein like 3)
- COL17A1 (collagen type XVII alpha 1 chain)
- SUGCT (succinyl-CoA:glutarate-CoA transferase)
- RPS24 (ribosomal protein S24)
- VDAC1 (voltage dependent anion channel 1)
- FGD4 (FYVE, RhoGEF and PH domain containing 4)
- COBL (cordon-bleu WH2 repeat protein)
- RIN2 (Ras and Rab interactor 2)
- DNM2 (dynamin 2)
- HNRNPD (heterogeneous nuclear ribonucleoprotein D)
- PTPRK (protein tyrosine phosphatase receptor type K)
- SEC31A (SEC31 homolog A, COPII component)
- VPS37B (VPS37B subunit of ESCRT-I)
- ETFA (electron transfer flavoprotein subunit alpha)
- SEMA3A (semaphorin 3A)
- BIRC6 (baculoviral IAP repeat containing 6)
- MUC2 (mucin 2, oligomeric mucus/gel-forming)
- IARS1 (isoleucyl-tRNA synthetase 1)
- TAS2R14 (taste 2 receptor member 14)
- UBE3C (ubiquitin protein ligase E3C)
- TJP2 (tight junction protein 2)
- IFI6 (interferon alpha inducible protein 6)
- NPEPPS (aminopeptidase puromycin sensitive)
- PELI1 (pellino E3 ubiquitin protein ligase 1)
- GNB1 (G protein subunit beta 1)
- ALCAM (activated leukocyte cell adhesion molecule)
- ZFAND3 (zinc finger AN1-type containing 3)
- PIAS1 (protein inhibitor of activated STAT 1)
